Seq Primary Hepatocytes Neurotropin GSE132251 2
Mus musculus, Enrichr library RNAseq Automatic GEO Signatures Mouse

Study: GSE132251
Set type: genes differentially expressed between conditions of a GEO RNA-seq study

Up-regulated or higher (250):
Cldn3, Arhgap22, Marco, Nop56, Cotl1, Mrps18b, Cd52, Mob3b, Lcp1, Isyna1, Fbp2, Tspan7, Abcc1, Trex1, Kctd12, Ndrg1, Runx1, Cad, Oas1a, Ube2l6, Tnip1, Oasl1, Adm2, 1110002E22Rik, Cxcl5,
Zfp142, Clec4e, Vcam1, Stk10, Cxcl16, Il1a, Ifitm3, Ifi205, Sco2, Tubb6, Lyset, Znrd2, Hmga1, Gm12960, Eea1, Tfrc, Cln3, Plscr1, Rps27rt, Pilra, Ampd3, Zfp207, Pdia6, Cxcl1, H2-T11-ps,
Hacd2, Gm13772, Tmsb10b, Dtymk, Dctd, Lcn2, Onecut2, Slc2a1, Nat8f4, Coro1b, Il1b, Adprh, Cxcl2, Mmp13, Ikbke, Slc15a3, Eno1, Ak4, Atp13a4, Il4ra, Commd4, Guca2a, Arl4c, Tmem209, Wdr62,
Nfkbie, Mycl, Ccl2, Gbp3, Slc26a1, Hmox1, Cd68, Cavin3, Ces2c, Nat8f2, Itgav, Icam1, Rtp4, Srf, Nfkbia, Noc2l, Sack1g, Rab32, Cldn4, Hcn3, Tprkb, Slc9a1, Nbl1, Il1rn, Acod1,
C1qbp, Slc19a1, Apol9b, Samsn1, Tmem37, Tor1aip2, Ssr1, Ppp1r18, Nampt, Gm3468, H3f3c, Apobec3, Umps, Pirb, Ifnar2, Gpx1, H2-Q7, Ccl3, Mmp12, H2-M2, Gvin1, Frk, Ly6e, Crp, Ldha,
Nsun5, Sod2, Ifi27, Rsad2, Slc38a7, Mreg, Arg2, Csf3, Lpcat4, Itga5, Abcb1b, Slc16a1, Gm43302, Pwp2, Surf2, Clec4n, Mrap, Wdr75, Timd2, F3, Fabp5, Padi4, Slc25a37, Sigmar1, Dkc1,
Mybbp1a, Vps50, Edn1, Lilrb4a, Spic, H2-Q6, Parp14, Sh3bp2, Slc43a3, Lhfpl2, Rusc1, Tecpr1, Scpep1, Lgals3bp, Tlr2, Itga2, Madcam1, Tnfaip2, GM20721, Xaf1, Noct, Bclaf1, Prnd, Mtrr, Polr1b,
Rexo1, Itpripl2, Csf2ra, Hif1a, Serpinb2, Sfn, Eif4a-ps4, Gpr176, Psmb10, Gm21182, Blvrb, Fpr1, Pdia4, Dtx4, Slc7a2, Traf1, Rac2, Cd14, Slc39a4, Pkm, Pcsk9, Gm9791, Il6, Mcc, Tnf,
9130401M01Rik, Adgre1, Ccl7, Gm5526, Eif2ak2, Tnfrsf1b, Cd300e, Cpb2, Rnf213, Slc39a10, Cdk4, Neto2, Gnpda1, Zbtb7c, Apcs, Ppard, Taldo1, Heatr1, Bid, Tnfaip3, Ca13, Cxcl3, Impact, Ppan, Thop1,
Cdca7, Spred3, Hirip3, Qtrt1, Cd44, Tor1aip1, Trim47, Lrp8, Mcm3, Mt1, Itgam, Rbm3-ps, Spns1, Pklr, Irak3, Ubd, Ankrd33b, Npc1, Cybb, Mif, Slco3a1, Ifnk, Nlrp3, Apol9a, Aldoa

Down-regulated or lower (250):
Hes1, Tbcel, A1cf, Hyal1, Myh10, Mtus1, Grb14, F5, Herc1, Dmgdh, Pak3, Selenop, Fam25a, Rassf8, Gm5148, Cand2, Mup13, Tmt1a, Myl12b, Cox19, Serpina1c, Lmcd1, Sh3bgrl, Creb3l2, Tinagl1,
Arhgap18, Upb1, Ppl, Agl, H1f2, Tmt1b, Cys1, Gm13597, Acadsb, Mxd4, Kif5c, Ank3, H2bc4, Ak3, Tmem71, Pam, Amot, Gm9761, Gstz1, Ldhd, Magi3, Cyp2c70, Loxl2, Adgrl4, Abcb4,
Nr3c2, Mims2, Tdo2, Mup11, Bmf, Klc4, Slc27a2, Aldh1a1, Ugt1a5, Fgf1, Gfra1, Apoa1, Gm6501, Lrrc3, Tns1, Itih2, Emp1, Tlcd4, Gsta4, Flot1, Cped1, Plce1, Smarca2, Bche, Ugdh,
Hjv, Bicc1, Filip1l, Nav2, Pparg, Rp2, Cpne1, Ugt2b34, Mospd2, Nox4, Mtmr10, Sult1d1, Gm21451, Tcea3, Lurap1l, Acta1, Akr1c14, Map7, Myh14, Glud1, Chp1, Dsg2, Slc44a3, Slc22a27, Irf6,
Glyat, Spon2, Gm19013, Ablim3, Sord, Scp2, Pard3b, Pbx1, Ceacam1, Rmnd5a, Tlr5, Cmah, Adh1, Agtr1a, Rnf144b, Slco2a1, Scn1b, Mup20, Shld2, Ugp2, Unc5b, Evi5, Nadk2, Acot12, 2900026A02Rik,
Fam114a1, Cyp39a1, Gm12751, Mgll, Ptprd, Acmsd, Gm20479, Ildr2, H2az2, Egr1, Pm20d1, AI182371, Nfyb, Rnase4, Sort1, Gm7008, Rai2, Apln, Hr, Prox1, Sntb1, Ptpn21, Ndfip1, Nfatc2, Ahsg,
Rida, Mal2, Acadm, Nphs1, Serpina1b, Camk2b, Abca5, Ugt1a1, Sesn3, Pik3r1, Plp2rt, Smpdl3a, Dhcr24, Agmo, Mup2, Robo1, Nfic, Acbd5, GM9817, Cyp2c68, Nt5c2, P2ry14, Dpyd, Foxa3, Btg2,
Abhd2, Gm20946, Oxct1, Aldh3a2, Sec23a, Sytl5, Olfml2b, Akr1c19, Cxcl13, Serpind1, Slc25a30, Tcaf1, Suclg2, Prxl2c, Anpep, GM20425, Cyp2c29, Igfbp1, Tgfb2, Aldob, Gpd1, Pakap, Scd1, Hc, Stab2,
Emp2, Fam81a, Slc38a3, Igf1, Pkhd1, Cyp2a4, Psd3, Ugt2b35, Asap2, Ugt2b36, Tmcc3, Slc40a1, Trp53inp2, Gm12693, Epas1, Tmed2b, Stxbp6, Irs1, Ugt1a7c, Slc10a2, Myl6, Mboat1, Acad11, Cavin2, Rps27,
Akr1c13, Slc25a23, Hnf4a, Habp2, Angpt2, S100a6, Fads6, Mup19, Pkp4, Myof, Gm7340, Ugt2b5, Chmp4c, Hspa4l, Qpct, S100a1, Cbs, Deptor, Cemip2, Bhlhb9, S100g, Aldh6a1, Mup18, Gm4724, Mtor
